Gene set: FAM162A
Species: Homo sapiens
Database: Harmonizome dataset CM4AI KOLF21J CRISPRi Gene Perturbation Atlas
Description: family with sequence similarity 162, member A.  (NCBI Entrez Gene Database, 26355)
Set type: gene perturbation
Association: gene-gene perturbation associations by differential expression of gene A following perturbation of gene B
Measurement: gene expression by RNA-seq

Increased expression (220):
RHOJ, GPAT2, ASB4, SULT1A3, UPB1, CA9, TNR, RSPH10B, FBXL22, ATP2B3, S100B, HBA1, HOPX, VAX2, GREM1, ZNF831, ABCC9, IL37, PPBP, KHDC3L, DCAF4L1, SLC25A45, CFAP74, SKOR2, OSR2,
INHBC, ALOX15, CELF3, DHRS9, BHLHE22, MAGEA2, OLIG2, LCN15, PMCH, ZNF804A, SPACA5, RPEL1, CPLX3, RNF133, DRGX, TRIM42, KCNE4, OR2B6, OR1L6, TRPV5, SPRR1B, C12orf71, MYOM3, TAL1, RNASE6,
SPMIP10, FYB1, TLE7, CAPN9, RHCG, KRT80, SPRR2A, RDH8, WNT16, FAM237B, GASK1B, THSD8, WASL-DT, NOTCH2NLB, ZNF593OS, SMIM35, LY6L, FREY1, SPDYE9, XKR3, ZNF705D, ABCA9, SPMAP2L, OR8D4, MAL,
RAB44, FPR1, PRB1, GUCA1C, P2RY6, TACSTD2, SH3TC2, COX8C, PNPLA1, S100G, CCR7, KCNT1, C1QTNF8, APOBEC4, ZAN, CCDC116, EDN3, CYP2A6, LMX1A, SH2D1A, SLFN12L, WDFY4, PBK, MKRN3, PRRX1,
TECRL, NUTM2B, ADAM2, TSPAN32, HSPB3, CTSW, IGFBP7, DQX1, C11orf91, SEL1L2, AGXT2, IGIP, AQP7, DES, KRT15, IL26, SERINC4, SLC5A5, TUBAL3, FOXE1, B4GALNT1, LHX2, LPO, P2RX3, COX6A2,
FXYD3, TEX12, TF, NRSN1, TRIM55, KCTD4, GOLGA8T, MYF6, CDH19, CCDC166, MAGEA12, ARGFX, LHB, HUS1B, LHX1, PTH2, LYPD6, DCUN1D5, TSKS, NPIPA7, FARS2, FOXP2, SMIM17, PDP2, CANT1,
ANKRD10, FAF1, LRRTM3, DIP2C, TMEM263, GARIN1B, CCL2, RPS25, MINAR1, TSPAN11, FGF1, DIS3L2, ANKRD28, PPIF, HYPK, SRL, KLHL35, PCDHB9, IRX1, NFYB, YPEL3, CCT3, MAFB, CMTR1, FAIM,
SLC25A34, CSAG1, MUCL3, CIAO3, EPHB1, ESPNL, SYNGR4, NUP153, POLL, ZCCHC10, RYK, SHQ1, SLC25A24, FLNA, DNAJC30, EEF1A2, TP53RK, FOXH1, PCDH15, SLC16A7, TOR3A, PLIN5, PTPMT1, TPRG1, CPLANE1,
SMC1A, RAD23A, YIPF1, DLG2, PLPP6, TRPT1, ALG9, ABAT, ZNF749, MRPL3, GABARAPL1, POLR1A, HDHD5, HERPUD2, ZMAT4, HECTD3, SIPA1L3, ZSCAN29, RFESD, BLOC1S6

Decreased expression (101):
- KLRB1 (killer cell lectin like receptor B1)
- LECT2 (leukocyte cell derived chemotaxin 2)
- RASSF5 (Ras association domain family member 5)
- SLC39A13 (solute carrier family 39 member 13)
- LYNX1 (Ly6/neurotoxin 1)
- GPR26 (G protein-coupled receptor 26)
- ZMYND15 (zinc finger MYND-type containing 15)
- CHRFAM7A (CHRNA7 (exons 5-10) and FAM7A (exons A-E) fusion)
- MSC (musculin)
- MTTP (microsomal triglyceride transfer protein)
- OR2AG1 (olfactory receptor family 2 subfamily AG member 1)
- CNTF (ciliary neurotrophic factor)
- DAND5 (DAN domain BMP antagonist family member 5)
- ITPKA (inositol-trisphosphate 3-kinase A)
- HIC1 (HIC ZBTB transcriptional repressor 1)
- SLC10A6 (solute carrier family 10 member 6)
- CHTF8 (chromosome transmission fidelity factor 8)
- WFDC13 (WAP four-disulfide core domain 13)
- LGR5 (leucine rich repeat containing G protein-coupled receptor 5)
- PTGER4 (prostaglandin E receptor 4)
- NLRP6 (NLR family pyrin domain containing 6)
- TRPV2 (transient receptor potential cation channel subfamily V member 2)
- ADAM20 (ADAM metallopeptidase domain 20)
- SERPINE1 (serpin family E member 1)
- TMEM255A (transmembrane protein 255A)
- TFEC (transcription factor EC)
- FSHR (follicle stimulating hormone receptor)
- SMPX (small muscle protein X-linked)
- GPR62 (G protein-coupled receptor 62)
- OPRM1 (opioid receptor mu 1)
- ERVW-1 (endogenous retrovirus group W member 1, envelope)
- AJM1 (apical junction component 1 homolog)
- TAFA3 (TAFA chemokine like family member 3)
- DRC1 (dynein regulatory complex subunit 1)
- GALNT9 (polypeptide N-acetylgalactosaminyltransferase 9)
- ADGRG1 (adhesion G protein-coupled receptor G1)
- FAM209B (family with sequence similarity 209 member B)
- AMBP (alpha-1-microglobulin/bikunin precursor)
- LOC390937
- SIX3 (SIX homeobox 3)
- TBX20 (T-box transcription factor 20)
- ADH4 (alcohol dehydrogenase 4 (class II), pi polypeptide)
- ATP6V1A (ATPase H+ transporting V1 subunit A)
- MIF4GD (MIF4G domain containing)
- CERS3 (ceramide synthase 3)
- YWHAE (tyrosine 3-monooxygenase/tryptophan 5-monooxygenase activation protein epsilon)
- UCK2 (uridine-cytidine kinase 2)
- PRKD2 (protein kinase D2)
- URI1 (URI1 prefoldin like chaperone)
- RNF115 (ring finger protein 115)
- PPP1R9A (protein phosphatase 1 regulatory subunit 9A)
- TMEM135 (transmembrane protein 135)
- ZBTB32 (zinc finger and BTB domain containing 32)
- RIN3 (Ras and Rab interactor 3)
- ALG3 (ALG3 alpha-1,3- mannosyltransferase)
- UNC5A (unc-5 netrin receptor A)
- PLA2G4C (phospholipase A2 group IVC)
- MYO1B (myosin IB)
- FAM162A (family with sequence similarity 162 member A)
- BRMS1L (BRMS1 like transcriptional repressor)
- TBX15 (T-box transcription factor 15)
- USP40 (ubiquitin specific peptidase 40)
- KIAA1328 (KIAA1328)
- SERPINH1 (serpin family H member 1)
- TENT5C (terminal nucleotidyltransferase 5C)
- LOXL3 (lysyl oxidase like 3)
- SYT15B (synaptotagmin 15B)
- ALDH1A1 (aldehyde dehydrogenase 1 family member A1)
- STXBP1 (syntaxin binding protein 1)
- KEL (Kell metallo-endopeptidase (Kell blood group))
- MTIF2 (mitochondrial translational initiation factor 2)
- TMEM139 (transmembrane protein 139)
- SGMS2 (sphingomyelin synthase 2)
- LRP6 (LDL receptor related protein 6)
- CMIP (c-Maf inducing protein)
- ABCC8 (ATP binding cassette subfamily C member 8)
- STRN4 (striatin 4)
- LAMTOR4 (late endosomal/lysosomal adaptor, MAPK and MTOR activator 4)
- CUL4B (cullin 4B)
- BORCS8 (BLOC-1 related complex subunit 8)
- RAB39A (RAB39A, member RAS oncogene family)
- S100A10 (S100 calcium binding protein A10)
- TTLL4 (tubulin tyrosine ligase like 4)
- FBN1 (fibrillin 1)
- TMEM106A (transmembrane protein 106A)
- IFT140 (intraflagellar transport 140)
- GHDC (GH3 domain containing)
- IGFBP4 (insulin like growth factor binding protein 4)
- MIX23 (mitochondrial matrix import factor 23)
- THBS3 (thrombospondin 3)
- CSPG4 (chondroitin sulfate proteoglycan 4)
- AP3M2 (adaptor related protein complex 3 subunit mu 2)
- KLK5 (kallikrein related peptidase 5)
- FMO1 (flavin containing dimethylaniline monoxygenase 1)
- KIF1C-AS1 (KIF1C antisense RNA 1)
- NRG2 (neuregulin 2)
- DOCK8 (dedicator of cytokinesis 8)
- ACTC1 (actin alpha cardiac muscle 1)
- DCP1A (decapping mRNA 1A)
- DNAL4 (dynein axonemal light chain 4)
- KALRN (kalirin RhoGEF kinase)
